Organism: Homo sapiens
Source: Enrichr library RNAseq Automatic GEO Signatures Human
Set type: genes differentially expressed between conditions of a GEO RNA-seq study

Up-regulated or higher (250):
CLCN7, LTBR, SMPD1, TUBB, BRSK2, AC006011.4, DUSP7, ECM1, MGLL, ULK3, HLA-J, TAPBP, XYLT2, NPIPB6, TUBB2BP1, BCAT2, GRK6, PAQR4, SCARA3, TCF3, EXD3, NRBP1, FAM234A, TIMM8B, PPP6R1,
GNAI2, ABHD14A, STK40, GET3, B4GALT7, XXYLT1, PIM3, CBX2, GPAA1, FRMD8, PPP1R18, SHISA5, GLMP, ADORA2B, SRPRA, BCAM, KEAP1, SLC35B2, C11orf24, B4GALT2, SH3BP5L, TRAPPC14, S100A11, ATN1, MYBL2,
MSX1, ZNF598, CORO7, DENND4B, GPR146, STRN4, ITGA5, HSD3B7, ADAM15, SLC41A3, CITED4, TNFAIP1, RPL37P6, HSPA8P5, HOXB8, PSAP, HCFC1R1, NFYC, UBALD2, SLC6A8, PEA15, INTS1, TMEM63A, DRG2, DUSP1,
GLI4, PLXND1, SLC25A28, KLHDC3, UAP1L1, GPS1, RRP7A, AXL, PTOV1, CDAN1, ID3, KRTAP2-3, NTSR1, HECTD3, FAM156B, WDR62, DAP, RAD23A, LMBR1L, MIER2, PLCXD1, AAR2, ABHD6, PEMT, ARHGAP1,
PCNX3, ZNF581, RUSC2, KLF5, CDC42EP1, ELOVL1, CYB5R3, ARHGDIA, METTL25B, WIZ, PRR5L, REXO1, IMPDH1, MAZ, EMC10, PCDH1, DUSP5, RTN4RL2, UQCRFS1P1, THEM6, SUN2, ZNF710, PIGQ, ORAI1, ABCA2,
ARMC6, UBIAD1, NECTIN2, SAPCD2, DCAF15, MXRA7, PLEKHM2, RP11-680G24.4, TRAPPC1, NBL1, FOSL1, PITPNM1, RELA, CARD19, ARHGEF1, NRGN, ATF6B, RGPD5, HSPA9P1, PGAP6, ACTR1B, PLEKHJ1, PLK1, SLC19A1, ABHD14B,
MED20, ABCA3, ZDHHC18, AC144530.1, TTC38, KIAA2013, MMP1, EPHA2, RAB5C, SH3GL1, MROH1, GEMIN7, FGFR1, TMEM54, LRRC8A, MKNK2, NME4, TXNRD2, RCC2, EPHB2, ATG9A, EDC4, S100A16, PIAS4, HIRA,
BCR, SLC75A1, MYO1C, LIMD2, MAP2K3, CDKN1A, DPM2, COLGALT1, MON1A, CD276, NR1H2, GRN, GS1-184P14.2, CTC-435M10.3, LMF2, SH3BGRL3, MGAT4B, NUMBL, PPP2R1A, EEIG1, CIZ1, SLC25A10, PGF, GRINA, CISD3,
CCDC97, BSCL2, RP11-364L4.1, INO80B-WBP1, SIK1, TTYH3, FBXL16, NR1D1, ZNF385A, AURKB, FOXD1, TMEM115, MINK1, MTND1P23, INF2, HYPK, CAMK2N2, TUBA4A, EVA1B, FGFRL1, SLC25A44, PLAU, OAF, CHIC2, TUBG1,
TRIB2, GRAMD1A, MAP1LC3B2, CRY2, RNH1, SLC35C1, SH3GLB2, CERCAM, EXOSC4, SPATA2, ABHD5, SLC10A3, CNN2, PCNPP3, ST6GALNAC4, HSF1, TMEM222, TPRG1L, GLIS2, MAMDC4, TFEB, CDC42EP2, ATP13A2, BOK, WSB2

Down-regulated or lower (250):
AC009245.3, ACTR6, ADAMTS4, AGAP14P, AGAP7P, AHCYL2, AK7, ALG10B, ANAPC4, ANKRD20A3P, ANP32A, AP000295.9, AP000769.1, APOBEC3D, ARFIP1, ATP8B4, BBIP1, BCKDHA, BLOC1S5, BMS1P15, BMS1P7, C11orf58, C17orf75, C1orf167, C1S,
C4BPB, CBX3, CCDC122, CCDC125, CCDC91, CCNE2, CCT6A3P, CFAP44, CFAP69, CKS1BP3, COMMD3-BMI1, CORO7-PAM16, COX11, CPM, CPOX, CREBZF, CRYZL1, CTAGE4, CTC-281F24.3, CTC-281F24.5, CYB5D1, DDX46, DDX50, DENND10P1, DLD,
DNAH14, DNAJC22, DPM1, DYNLL2, EIF1AX, EIF2S1, EIF2S2P4, EIF3E, EIF4E, EMC2, ESCO1, ESF1, EXO1, EXOC1, FAM156A, FAM9C, FANCB, FBXL17, FERP1, FN1, FRA10AC1, GABBR1, GABPA, GALR1, GANC,
GDAP1, GLMN, GOLGA8A, GOLGA8B, GRAMD4P3, GSTM2, GTF2H2C_2, GTPBP10, GULP1, GUSBP1, HAUS1, HHAT, HHLA1, HINT3, HNRNPA1P12, HNRNPA2B1, HNRNPA3, HNRNPA3P6, HNRNPH1, HNRNPUL2, HSD17B6, IFT81, IL13RA2, IL21R, IRAK1BP1,
ITGB1BP2, ITGB3BP, KB-1396H2.2, KIF6, KLHL6, KLRA1P, LEPR, LINC01347, LNX1, LRRIQ3, LTA4H, LYSMD3, MAB21L3, MBLAC2, MICOS10-NBL1, MICU2, MIER1, MIOS, MOCS2, MSH4, MTX3, NAF1, NAMPTP1, NASP, NBPF15,
NCBP2, NEDD8-MDP1, NKAP, NPIPB9, NPM1P9, NUCLEOLINP2, NUDT12, NUPR1, OBI1, ODR4, OR2A20P, OSBPL9, OTUD3, OXNAD1, PCMTD2, PDCD4, PFDN4, PIK3IP1, PLA2G12A, PMS2P3, PON3, PPIL4, PPWD1, PRPF38B, PSIP1,
PSMA1, PSPC1P2, PTGES3, PTGR2, PTMA, PUS10, PYROXD1, QTRT2, RAB4A, RABGGTB, RAD17, RALGAPA1P1, RCN2, RFX3, RFXAP, RGPD6, RHD, RNASE4, RP11-1277A3.2, RP11-274B21.4, RP11-345J13.1, RP11-36C20.1, RP11-38C17.1, RP11-3J10.7, RP11-611O2.3,
RP11-726G1.1, RP11-958N24.2, RP13-104F24.1, RPGR, RPL22L1, RPS3AP26, RPSAP9, RRN3P1, SAFB2, SAXO6, SCP2, SEMA3A, SH3YL1, SHQ1, SLTM, SLX1A, SMC6, SMG1P2, SMG1P4, SNRPGP2, SNX32, SPAG16, SPIN4, SSB, STXBP3,
STXBP6, TAF15, TAF1A, TAF1D, TBX3, TCAF1, TCEA1, TEX9, TM2D1, TMA16, TMEM156, TMEM161B, TMEM68, TOB2P1, TPM3P9, TRA2A, TRAPPC13, TRMT10B, TRNT1, TSLIG3B, TSNAX, TSPYL4, TVP23A, UBE2D1, UCHL5,
UFM1, UQCRHL, USHBP1, USO1, ZBED8L, ZC3H8, ZCCHC7, ZCCHC8, ZCRB1, ZFAND1, ZMPSTE24, ZMYM1, ZNF136, ZNF260, ZNF283, ZNF284, ZNF326, ZNF571, ZNF660, ZNF761, ZNG1A, ZNG1B, ZNG1F, ZNHIT6, ZUP1

Gene list: Major Determinant Mitotic Fate GSE68219 2
Study: GSE68219
